# LJP009 A549 24H-PF-3758309-3.33

Organism: Homo sapiens
Source: Enrichr library LINCS L1000 Chem Pert
Set type: genes differentially expressed after treatment with a drug or compound
Resource: https://clue.io/

Up-regulated or higher (17):
- GSTM3 (glutathione S-transferase mu 3)
- PDZD2 (PDZ domain containing 2)
- CPE (carboxypeptidase E)
- EFNA1 (ephrin A1)
- SFTPD (surfactant protein D)
- NPTX2 (neuronal pentraxin 2)
- CCL20 (C-C motif chemokine ligand 20)
- H2BC12L (H2B clustered histone 12 like)
- RFX5 (regulatory factor X5)
- SFTPA2 (surfactant protein A2)
- ABLIM1 (actin binding LIM protein 1)
- P4HTM (prolyl 4-hydroxylase, transmembrane)
- GSE1 (Gse1 coiled-coil protein)
- H2BC5 (H2B clustered histone 5)
- NELL2 (neural EGFL like 2)
- CD55 (CD55 molecule (Cromer blood group))
- CCDC92 (coiled-coil domain containing 92)

Down-regulated or lower (24):
ARG1, AURKB, CCL2, CCNA2, CXCL8, DDIT4, EDNRB, ELANE, GATM, HMOX1, KCNJ15, KIF20A, LMO4, MNDA, NAV3, PHGDH, PIR, PSAT1, RGS1, SNAP25, SPRY2, SRGN, TSPAN8, TYRP1
